Organism: Homo sapiens
Source: Enrichr library Drug Perturbations from GEO
Set type: genes differentially expressed after treatment with a drug or compound
Resource: http://www.ncbi.nlm.nih.gov/geo/

Up-regulated or higher (372):
LGALS1, NDRG1, ORM1, HLA-C, PTGES3, YPEL5, SERPINA3, LOC727916, MAP4K3, RPL22L1, PRR13, SERPIND1, PEG10, PTRHD1, PLAC8, NCOA4, IGFBP3, GMPR2, ANXA2P2, TM4SF5, UGP2, MPC1, CCL16, LYPLA1, PERP,
ABHD14A, TM4SF1, TMBIM1, TMSB10, HPD, NTAN1, SERINC1, CPE, FBXO31, ID2, HSPB1, FKBP1B, RAB42, IGFBP1, GSTP1, CD24, RRM2B, EAPP, S100A6, DAZL, VTN, RNF114, DAD1, MMD, PLOD2,
MT1X, A2M, CYSTM1, WSB2, TRIM43B, PNP, TMEM123, RNF128, F11R, SCP2, CIDEB, HSP90AA1, ARHGEF3, STOM, PKIB, SPP1, SERPINF1, FANCL, NPTN, CRYZ, BEX3, RBMS1, CEMIP2, PRPSAP1, PEBP1,
BNIP3, ORMDL2, KRT23, GBE1, COL21A1, TMEM45B, COX7A2, NACA4P, HMMR, CERS2, PLIN2, MORF4L1, MT1HL1, ERO1A, FGA, MT1F, PLP2, CDKN3, NDN, CIAO2A, H2AC19, SORL1, GSTO1, GLRX5, SGK1,
BKGD, INSIG2, S100A16, ACADSB, SEC31A, MEA1, EPAS1, RBM23, ATP5F1C, GUCD1, TIMP1, TMED6, TUBA3D, ORAI3, SAT1, HAUS4, SEPHS2, HSD17B11, FLNB, RPA3, LOC100505584, FMR1, PGM1, QARS, CDH1,
SERPINE2, METTL23, CTSA, AKR1C1, NDUFB1, PSMG2, FAM3B, MGST2, PHYH, GSDME, SLC13A5, FAM110C, SEPTIN10, WWTR1, PLTP, KLHDC2, TMEM256, ITM2B, ABCC6, TUBB2B, AHSG, NEU1, APOH, EPCAM, SFN,
WASHC3, WDR45B, PPP1CC, ECI2, SERPINA7, CCL20, SAA4, MT1H, PCNA, APOC1, SERINC3, TUBA3C, RNASEK, GDI2, GJB1, ANXA2, JUP, HSD17B2, IGFBP4, NCEH1, ABCC6P1, TMEM181, ACTR3, CDK2AP1, AMDHD1,
PLK2, TMA7, PLA2G2A, TF, MAGEA6, DARS1, MAL2, PIGZ, EIF3D, ADD3, HLA-A, MEG8, CNOT11, HAL, CST3, ZFAND2A, CYB5A, SUMO3, DLK1, NXT2, AKR1C2, SOD1, DYNC1I2, TMBIM4, SCML2,
RBP4, CFB, ANPEP, LGALS3, CHST15, TOB1, DUSP1, CTNNAL1, FABP1, IL1R1, MST1, DKK1, ARPC3, GPR160, FCER1G, LRG1, MIR21, C4BPB, CES2, IDH2, TXNIP, C5, TSG101, NPIPB5, ACOT13,
NR0B2, HP, HPR, DDB2, UFC1, ATP1B1, UBE4A, SULT2A1, EPHX1, RNASE4, LRRC37A2, PNRC1, CRIPTO3, CES1, MYL12B, ACSL5, RTL8C, MTCH1, PRAME, ANKRA2, BNIP3L, HSPA1A, IL17RB, MATN3, APOM,
TP53INP2, ARLN, SERPINE1, APOC3, CSNK2B, PARP4, ISCU, ARPC2, HMGA1, NDUFB9, GGH, KRT19, KTN1, CTSH, H2BC12, ANXA4, HINT2, ADM, TSPAN8, SH3YL1, SERINC5, SERPINA5, SLC51A, FHL2, S100A4,
NDUFB4, GABARAP, A1CF, KIAA1191, TAX1BP3, IFNGR2, GABARAPL2, TP53I3, ZSCAN31, H19, JAG1, HYAL1, PDZK1, PTTG1IP, FZD5, SPCS1, SLC7A9, ATRAID, PGC, COX8A, NIPSNAP2, LYRM1, GCNA, UBE2C, MT1G,
H1-2, LGSN, FMO5, RCN1, HPN, ORM2, LASP1, G6PC1, FST, C3, KPNA2, GLRX, BHLHE40, GPX3, ARL6IP1, NQO1, FDXR, CSTB, NIPSNAP1, H2BC5, GPX1, CYC1, C4A, APOC2, TUBB1,
CDKN1A, NHERF1, KLB, CHMP2A, CTSB, WWP1, PDLIM1, CCN2, AKAP12, ANG, MT2A, TFPI, AKR1C3, ADH6, CYB5R3, DSP, MT1E, MAPK6, SLC39A4, LEAP2, STAU1, SERPINF2, GLUD1, SERPINA6, C4BPA,
EFNA1, CP, SESTD1, MBD3L2, IGSF1, ACADM, VEGFA, LOC100505727, PUM1, LOC100289026, HADHB, ITIH3, DEPP1, PSAP, SQOR, HLA-B, PIGP, C12orf75, MXRA7, PTGR1, TRNP1, NDUFB5

Down-regulated or lower (228):
PHGDH, CCT2, RPL10A, MAGED1, PPA1, GCSHP5, RPS20, HSPA5, IGDCC3, FAU, TUBB3, NHP2, RPL8, RAB5IF, RPS14P3, ZNG1A, TUBB4B, GPC6, CDCA7, SLC2A1, BOLA3, RPS25, RPL9, SRSF2, RAN,
ID1, NOTUM, KIF5B, NME1-NME2, DHRS2, HNRNPAB, RPS6, MT-ND3, EEF1A1P9, UHRF1, RPS21, MYC, EIF2A, RCN2, DCXR, PFN2, ANP32B, EIF5A, RPLP0P6, TOMM5, RPL4, DBI, DDIT4, UBC, PRMT5,
RPL21, DDX21, HSPD1, PDIA6, TXNDC5, HSP90B1, SCD, ATF4, P4HB, RPL35, EIF4EBP1, EIF4A1, DDX1, SNHG19, EIF3L, PPT1, SNRPB, SNHG1, HNRNPA1P10, EEF1G, SRSF3, IARS1, TTC14, LOC100507328, IER2,
IFITM3, RSL24D1, HMGN2, IGF2, PRDX6, SEC23A, ASNS, H1-0, RPS7, SRSF1, RPL36, CDR2, SLC7A11, RPL32, NOP58, RPL3, EEF1B2, AKIRIN1, FDFT1, RPL26, CRLF1, EEF2, RPL34, RPS4Y1, MTHFD2,
NME1, DANCR, H2AZ1, RPL5, DKC1, PAICS, MAD2L1, GNL3, RPS17, RPS12, LSM7, H4C3, IER3, RHOB, C1QBP, NOB1, RPS29, RPS8, SRP19, NSA2, RPL36A, TGFBR3, RPL13A, HAT1, RPS16,
ZNRF3, APOA2, PRTG, TUBB, RPL13, NXT1, TRIM24, HNRNPA1L2, PPIF, SNX5, FTH1P5, PRMT1, TRA2B, RPS3A, FTH1, RPL18AP3, MT-ATP6, RPL30, UGT2B28, TUBA1C, SHMT2, HMGB1, NPM1, EGR1, TYMS,
PHB2, YBX1, RACK1, NUCLEOLIN, APOB, SNHG16, RPL22, NORAD, HSP90AB1, FTL, EIF1, H3-3B, TRIB3, CEBPB, RPL14, SETP4, EIF5, RPL13AP6, RPLP0, TUBA1B, GARS1, PSAT1, KRT18, NOP56, ACTB,
ZFAS1, CCT7, CYP51A1, PTPRO, ODC1, RPS2, NAE1, EHBP1, SLC1A5, HMGCR, PRDX1, ETFB, GGCT, PRDX4, PIPOX, MIF, CBX4, BEX1, TRMT112, RPL23, MARS1, ENO1, RPL17, SNHG6, YWHAG,
MGST1, XPOT, CLIC1, RPL29, PEG3, SLIRP, MRPL3, DDX39B, IFITM2, PHB1, EIF2S2, MAT2A, EIF3CL, NARS1, ACSL3, RPS6KA3, RPS4X, HNRNPA0, RPS5, FGG, ASNSD1, RPS3, GAR1, TKT, RPL39,
EXOSC8, SEC13, USP1

Set: 5-aza-2'-deoxycytidine DB01262 human GSE5230 sample 2497
Study: GSE5230
